Organism: Homo sapiens
Source: Harmonizome dataset Carcinogenome Chemical Perturbation Carcinogenicity Signatures
Set type: small molecule perturbation
Association: gene-small molecule perturbation associations by differential expression of gene following small molecule perturbation
Measurement: gene expression by L1000 assay

Increased expression (18):
- ADGRE5 (adhesion G protein-coupled receptor E5)
- CHMP6 (charged multivesicular body protein 6)
- RELB (RELB proto-oncogene, NF-kB subunit)
- SPAG4 (sperm associated antigen 4)
- HSD17B11 (hydroxysteroid 17-beta dehydrogenase 11)
- ACAA1 (acetyl-CoA acyltransferase 1)
- IGHMBP2 (immunoglobulin mu DNA binding protein 2)
- MELK (maternal embryonic leucine zipper kinase)
- CENPE (centromere protein E)
- ACLY (ATP citrate lyase)
- CNRIP1 (cannabinoid receptor interacting protein 1)
- S1PR4 (sphingosine-1-phosphate receptor 4)
- ASL (argininosuccinate lyase)
- SHC1 (SHC adaptor protein 1)
- PLEKHJ1 (pleckstrin homology domain containing J1)
- CTSV (cathepsin V)
- SMG9 (SMG9 nonsense mediated mRNA decay factor)
- PSMD10 (proteasome 26S subunit, non-ATPase 10)

Decreased expression (14):
- HMG20B (high mobility group 20B)
- CCNB1 (cyclin B1)
- GADD45B (growth arrest and DNA damage inducible beta)
- CLPX (caseinolytic mitochondrial matrix peptidase chaperone subunit X)
- YME1L1 (YME1 like 1 ATPase)
- SGK1 (serum/glucocorticoid regulated kinase 1)
- PCCB (propionyl-CoA carboxylase subunit beta)
- BASP1 (brain abundant membrane attached signal protein 1)
- MTPAP (mitochondrial poly(A) polymerase)
- ABI1 (abl interactor 1)
- MAP4K4 (mitogen-activated protein kinase kinase kinase kinase 4)
- NLK (nemo like kinase)
- ADAMTSL3 (ADAMTS like 3)
- HSD11B1 (hydroxysteroid 11-beta dehydrogenase 1)

Gene set: CRCGN015_MCF10A.TP53.M_24H:F15
benzoic acid, sodium 11.27 um perturbation at 24 h in MCF10A.TP53.M (Carcinogenome)
